Gene list: CPC006 HEPG2 6H-dl-pdmp-64.0
Species: Homo sapiens
Database: Enrichr library LINCS L1000 Chem Pert
Set type: genes differentially expressed after treatment with a drug or compound
Resource: https://clue.io/

Up-regulated or higher (65):
CREB1, CBLL1, ADCYAP1, IL22RA1, CCL25, PPP4C, B9D2, HSD17B11, CPNE6, SLC5A6, DSG2, CDH3, COTL1, NAXD, NR3C1, DSP, ATF2, CDC40, CMAS, ASRGL1, CEP57, ELOVL5, INHBE, DCAF10, RBM15B,
KANSL1L, KIF5C, ELK4, FAM53B, PTK2B, ATP11B, PRKAG2, COL8A2, BAP1, CHRNG, RADX, C5, GJB3, ANP32A, XPNPEP1, LAP3, EP400, GULP1, C12orf43, FCAR, CAPN10, DBH, BATF, CEP76, BTBD7,
CAP1, CLTA, CHRDL1, FERRY3, CLPX, XPO7, ADH5, COQ8A, ALDH3A2, JUN, LOXL1, FAIM, CEP72, ACTG1, OXA1L

Down-regulated or lower (33):
AGK, AK2, AMD1, ATP2A3, BHMT2, BZW1, C2, CADM4, CCND3, CDC16, CFLAR, CHL1, CREBBP, CXCR3, ENOPH1, ENPP4, FLAD1, FTSJ1, GATA2, ILK, L1CAM, LDAH, LINC00588, LOC100505650, MELK,
NOP14-AS1, ST7, STK38, STX4, TBPL1, TSPAN4, UBR5, ZNF10
